# CRCGN013_HEPG2_24H:J12

Organism: Homo sapiens
Source: Harmonizome dataset Carcinogenome Chemical Perturbation Carcinogenicity Signatures
Set type: small molecule perturbation
Association: gene-small molecule perturbation associations by differential expression of gene following small molecule perturbation
Measurement: gene expression by L1000 assay

n,n-dimethyl-n'-[3-(trifluoromethyl)phenyl]urea 0.63 um perturbation at 24 h in HEPG2 (Carcinogenome)

Increased expression (19):
- RPP38 (ribonuclease P/MRP subunit p38)
- CXCL2 (C-X-C motif chemokine ligand 2)
- ABCC5 (ATP binding cassette subfamily C member 5)
- NOTCH1 (notch receptor 1)
- UBQLN2 (ubiquilin 2)
- PLCB3 (phospholipase C beta 3)
- NOL3 (nucleolar protein 3)
- HSPA14 (heat shock protein family A (Hsp70) member 14)
- CDPF1 (cysteine rich DPF motif domain containing 1)
- TCEA2 (transcription elongation factor A2)
- KDM5A (lysine demethylase 5A)
- DNMT3A (DNA methyltransferase 3 alpha)
- EGF (epidermal growth factor)
- BAX (BCL2 associated X, apoptosis regulator)
- EVL (Enah/Vasp-like)
- CHN1 (chimerin 1)
- GARRE1 (granule associated Rac and RHOG effector 1)
- IKBKE (inhibitor of nuclear factor kappa B kinase subunit epsilon)
- RRS1 (regulator of ribosome synthesis 1)

Decreased expression (20):
IARS2 PCNA ACOT9 PPP2R5E FASTKD5 ZNF586 HSD17B11 FIS1 PLK1 DNM1L BLCAP SLC7A5 PKIG SLC35F2 GRN TLE1 ATP6V1D TXNRD1 GNAS NGRN
